Gene set: Ivabradine (hydrochloride)_COLO 205
Species: Homo sapiens
Database: Harmonizome dataset Tahoe Therapeutics Tahoe 100M Perturbation Atlas
Description: Ivabradine (hydrochloride) perturbation in COLO 205 cell line (Tahoe Therapeutics)
Set type: drug perturbation
Association: gene-drug perturbation associations by differential expression of gene following drug perturbation
Measurement: gene expression by RNA-seq

Increased expression (100):
HSP90B1, P4HA1, UBR2, HSPA5, RNF149, B4GALT5, RNF43, MBNL2, ZMYM2, SREBF2, CANX, PTEN, DSCAM, NRIP1, TXNIP, MCTP2, OGA, BHLHE40, RUNX1, GRK3, BCLAF1, PHC3, USP3, RBM26, MLPH,
UTY, SBF2, DHRS3, DDX17, PDK3, LUC7L3, TOP2A, ELF3, RBM39, HELZ, ARHGEF10L, ERRFI1, TMEM51, ZNF638, RHOBTB3, ZMYND8, PDIA4, PRELID2, BTBD9, ARGLU1, FHIP1A, GRAMD2B, EHF, YEATS2, SEC24D,
CHD9, ESYT2, USPL1, DIAPH3, NUCB2, TNRC6A, RASSF6, IL20RA, CD46, PPP1CB, ARRDC3, ESRP1, H1-0, PTBP3, TMEM39A, HYOU1, MYH9, AHNAK, SEC22A, KANSL1, PJA2, TMEM62, SNTB1, RAPGEF1, RNF145,
HDLBP, LRRC1, RARS1, COG6, PCK1, SRP54, HIF1A, XPO1, IFNGR1, MBOAT2, GFPT1, ZNF652, ATP2C2, PREPL, AOPEP, TUBGCP3, SLC37A1, SSR1, TMEM245, EXOC1, UBAC2, AFF1, SKIC3, MINDY2, NEMF

Decreased expression (100):
LMO7, ANXA2, EPSTI1, INTS6, EGR1, RNF213, LYZ, CYP3A5, B2M, RAB7A, GMDS, STAT1, SP100, GAPDH, AREG, TPT1, DNAJC15, C6orf132, STS, ZSWIM6, PERP, LCN2, RIGI, MX2, ERBIN,
HCN1, MX1, NFAT5, PLSCR2, GCLC, NPSR1, EXT1, ARHGAP26, IFI6, ACTG1, SYNE2, PKM, TM4SF19, VCL, IGFBP3, PRKCA, PTMA, TJP1, AKAP13, IFI27, PLA2G2A, MYO1E, IFIT3, EFNB2, XAF1,
TSHZ2, CTNNA1, ASPH, SQSTM1, ITGA6, PARP14, LOC102724023, RSAD2, BAIAP2L1, VMP1, DDX60, HSP90AA1, HLA-B, EIF2AK2, EZR, MAML2, MCL1, TM4SF1, FTL, ERN1, FNDC3B, CATSPERB, MAP7, PLSCR1, ARIH1,
NABP1, SMAD3, IFIT2, UBAP2, MCTP1, DDX60L, MCU, SLC38A2, RPL35A, PMP22, LAMA4, TMSB10, JUN, POTEF, TMC5, DIAPH1, SLC38A1, KRT19, UBC, SERPINB1, LPP, FOS, GULP1, MACC1, PABPC1
